Gene set: Myelodysplastic Syndrome Granulocyte-Macrophage Progenitor Cell GSE55689
Species: Homo sapiens
Database: Enrichr library RNA-Seq Disease Gene and Drug Signatures from GEO
Study: GSE55689
Set type: genes differentially expressed between conditions of a GEO RNA-seq study
Resource: http://www.ncbi.nlm.nih.gov/geo/

Up-regulated or higher (497):
AC010970 ACP1 ACTB ADGRE5 ADPGK AEBP2 AFF1 AIF1 AKAP9 ALG5 ANAPC13 ANKRD12 ANKRD28 ANKRD36B ANP32E ANXA1 ANXA5 ANXA7 AP000769 APLP2 APOBEC3C AREG ARF1 ARGLU1 ARIH2
ARL4A ARPC1B ARPC2 ARPC3 ARPC4 ARRDC3 ATF4 ATP6AP2 ATP6V0E1 ATP6V1G1 ATP8B4 AUP1 AZU1 B2M B3GNT7 B4GALT1 BEX1 BEX3 BOD1L1 BRD2 BTF3 BZW1 C1orf162 CACYBP CALM1
CALM2 CALR CANX CAPZA1 CASP2 CASP8 CAT CBX3 CBX6 CCDC14 CCDC59 CCND2 CCNL1 CCT6A CD34 CD46 CD47 CD58 CDC50A CDCA7L CDK2AP1 CDK4 CELF2 CEP170 CFL1
CHCHD2 CHCHD7 CHP1 CIAO1 CIRBP CLTC CMTM6 CNBP CNOT9 COL6A3 COLGALT1 COMT COX7A2 COXFA4 CSF3R CST7 CTBP1 CTD-2287O16 CTNNB1 CTSA CTSW CWC15 CYCS CYRIB DAZAP2
DDX21 DDX3X DDX3Y DNAJA1 DNAJB11 DNAJB6 DNMT1 DSTN EDEM1 EEF1AKMT2 EEF1B2 EID1 EIF1 EIF1B EIF3A EIF3F EIF3H EIF4A1 EIF4A2 EIF4EBP1 EIF4G2 EIF5 EIF5A EIF5B ELANE
EMB EREG ERO1A ERP44 EWSR1 FABP5 FKBP1A FOSB FTH1 FTL GABARAP GNAS GOLGA8B GPI GPX1 GRB2 GRN GSTP1 GTF2A2 GTF3C6 H2AZ1 H3-3A HBB HBD HECTD1
HERPUD1 HIF1A HLA-A HLA-B HLA-DPA1 HLA-DQB1 HLA-DRA HMGA1 HMGB1 HMGB2 HMGN1 HMGN2 HMGN3 HNRNPAB HNRNPD HNRNPH1 HNRNPM HSH2D HSP90AA1 HSP90B1 HSPA5 HSPE1 HUWE1 HYOU1 IDS
IFITM2 ITGB2 ITM2A JAK3 JARID2 KIAA0930 KIF5B KLF10 KLF4 KMT2E LAMP2 LAPTM4A LAPTM5 LCOR LDHA LDHB LRPPRC LRRC75A LRRFIP1 LSM12 LSP1 LST1 LUC7L2 LYST LYZ
MACF1 MAN1A1 MAN2A2 MAP3K8 MAPK1IP1L MAPKAPK3 MARCKS MBNL1 MCM2 MCM4 MDM2 MED4 MEST MFSD1 MGST1 MIDEAS MIER1 MIF MOB1A MORF4L1 MORF4L2 MPO MRPL57 MSN MT-ATP6
MT-CO1 MT-CO2 MT-CO3 MT-CYB MT-ND1 MT-ND2 MT-ND3 MT-ND4 MT-ND4L MT-ND5 MT-ND6 MTATP6P1 MTMR6 MTND2P28 MTND4P12 MTRNR2L1 MTRNR2L10 MTRNR2L8 MXD1 MYADM MYL6 N4BP2 NAA50 NAIP NAMPT
NDUFV2 NEDD8 NEMF NIT2 NKTR NME2 NPIPB5 NR4A2 NUCLEOLIN NUDT4 NUP210 NUP50 NUP98 OAZ1 ODC1 OPA1 OSTC P4HB PABPC1 PAPOLA PCLAF PCM1 PCNA PCNP PDCD4
PDCD5 PDE4B PDIA3 PDIA4 PDIA6 PDK1 PER2 PFDN5 PFN1 PGAM1 PHIP PIP4K2A PLAUR PLIN2 PLSCR1 PNP POLQ POLR1D POLR2J3 PPHLN1 PPIA PPP1CB PPP1CC PPP1R12A PPT1
PRDX4 PRDX6 PRPS2 PRR13 PRRC2C PRSS21 PRTN3 PSMA1 PSMA6 PSMA7 PSMB1 PSMC1 PTGES3 PTMA PTP4A1 PTP4A2 PUM2 QKI RAB11FIP1 RAB21 RAB27A RAB7A RAB8A RAD21 RAF1
RAN RANBP1 RAP1B RAP2B RAP2C RASGEF1B RASSF2 RBM26 RBM6 RFLNB RGPD5 RNASE2 RNF168 RNF7 RNPS1 RP11-231C14 RP11-572P18 RPL10A RPL12 RPL27 RPL28 RPL30 RPL35 RPL37 RPL38
RPL3P4 RPL5 RPL7 RPL7P23 RPL9P8 RPLP0 RPLP1 RPN1 RPN2 RPS11 RPS12 RPS13 RPS17 RPS19 RPS2 RPS20 RPS24 RPS26 RPS27 RPS27A RPS27L RPS3A RPS4Y1 RPS7 RPS8
RPSA RREB1 RRP12 RSL24D1 RSRC2 RTN3 S100A11 SAP18 SAR1A SAT1 SCHIP1 SEC61B SEC61G SERBP1 SERF2 SERP1 SET SETD2 SF3B1 SFPQ SH2B3 SH3BGRL SH3BGRL3 SIN3A SLC25A3
SLC25A37 SLC2A3 SLC3A2 SLTM SMARCA2 SNRPC SNRPN SNX5 SOD2 SOX4 SPCS1 SPEN SRGN SRI SRP14 SRPRB SRSF10 SRSF11 SRSF2 SRSF6 SRSF7 STARD7 STAT3 STMP1 SUB1
SUCO SUMF2 SUMO1 SUMO2 SYAP1 SYK SYNCRIP TAF9 TAGLN2 TAOK3 TENT5A TFRC THOC7 TIMP1 TLK1 TM9SF2 TMA7 TMED2 TMED4 TMEM14B TMEM14C TMEM230 TMEM258 TMEM33 TMEM45A
TMEM50B TMSB4X TNFSF13B TOMM5 TOMM6 TOPORS TP53 TPM3 TPM4 TPT1 TRA2A TRAM1 TRIAP1 TRIM22 TSC22D3 TSPOAP1 TUBA1A TUFM TXLNA TXLNGY TXN TYMS UBA52 UBC UBE2D3
UBE2V2 UFM1 VCP VIM VPS13C WTAP XBP1 XPOT YBX1 YBX3 YPEL5 YWHAQ YWHAZ ZBTB44 ZC3HAV1 ZEB2 ZMAT3 ZNF121 ZNF292 ZNF451 ZNG1E ZPR1

Down-regulated or lower (496):
AK2, LUC7L3, EEF1D, RIPOR2, BZW2, ARNT, GNPAT, CTSC, HMG20A, NUCB2, CS, PHF6, DTL, GOLPH3L, JCHAIN, DHX15, ILF2, LGALS1, KMT2A, RPS3, BTK, KIT, RTCB, ZC3H13, TNPO3,
RPS9, BCAP31, ATIC, MS4A3, LIG3, XRCC5, FLT3, RPL27A, NOLC1, LBR, ZNF410, HLA-C, UGT3A2, PEX11B, UBA6, BLVRA, IGLL1, MZB1, COPB1, ZNF512, MCFD2, RPS15A, CD74, PSMB8, GLB1,
RPL10, CCDC152, HEATR1, EEF1G, RPL4, MRPL42, RPL11, LAS1L, DCTN5, RPL3, RPL18A, CHD1L, RSL1D1, ZNF22, ABLIM1, IL2RG, LYPLA1, DDX39B, THOC1, FUBP1, ACTR2, EIF2S3, ENO1, VDAC3, TNFSF4,
FBXL5, ANXA6, DHX8, AP5M1, RPS14, ZFP36L2, IK, PLAC8, CPSF3, ATAD1, DDX5, CCT7, C5orf15, STAT2, TPI1, NCBP2, ARL6IP1, RRM1, CARD8, EIF3D, PIAS1, DDB1, IREB2, MAPRE1, PARPBP,
TOMM20, PLEK, IBTK, HSPA9, CASP1, TLR4, GMFB, DCUN1D4, C2orf68, HNRNPH2, SRGAP2B, ATP5F1A, SNX27, TAF7, DCAF7, CKAP2, HSP90AB1, NIPSNAP3A, FTO, RBBP4, DHX9, CDK6, GART, GABPB2, PLA2G4A,
ANAPC1, STAG3L2, BBX, MTRNR2L6, FDPS, LMAN1, ARHGAP25, SLC40A1, TUBA1B, SMC1A, RPS5, S100A4, MAT2A, NASP, RPS6, ECH1, POLK, SMIM24, SF3B3, RPL15, WDCP, MRPS18B, IMPDH2, LNPEP, MDH2,
CASP4, GLIPR1, RPL36A, WDR6, PCF11, TXNIP, PSG2, PSMB10, HMGB1P5, THOC5, PAN2, G3BP1, ZFX, SKP1, DNTT, MRPL10, UQCRQ, RPL18, BTN3A1, TTC17, CRYBG1, RPL19, HGF, POLR1B, HSPA8,
HACD3, BRD8, CPSF7, RHOA, BUB1B, LTA4H, MS4A1, TIMMDC1, LYRM7, PAIP2, TASL, MTPN, SLC25A6, RPS10, NCOA4, CBX5, RPL32, CSNK1A1, HNRNPA2B1, SPAG5, HNRNPA3, BIRC5, OAS2, KLHL24, SLC22A16,
ICE2, PARP4, RPS25, HBP1, TCAF1, GTF2H1, TMED10, RPL7L1, CSE1L, DYNC1I2, G2E3, LARS1, STMN1, HNRNPA1, TOR1AIP1, CD53, RP11-371A22, FKBP5, RACK1, PCBP2, HNRNPF, MRPS27, IDH1, KIF15, CDC23,
HOPX, SINHCAF, API5, ABCE1, ECI2, CYB5B, ERP29, AKR1A1, CXCR4, SERPINB8, EIF3E, RP11-1035H13, DLG1, NOC3L, EGR1, DCAF1, RPL36, SKIC3, MATR3, UBE2N, OGA, SPDL1, DCAF8, CD38, CDC42,
METTL3, CSTF3, STAG2, ALDOA, PSME2, COMMD10, SNX2, VTA1, PDE7A, SRSF1, RPL21, MTF2, CDC5L, C12orf57, FEN1, NUSAP1, ATP5MC2, PHGDH, IST1, GMFG, JMJD1C, GNG2, UBB, STX7, TNFAIP8,
H4C3, PECAM1, NLRP3, TCF4, DCP2, UBXN7, TEX10, SKAP2, NUDT21, PUS7L, BUB3, CALCOCO2, UBE4A, UBE2L6, H3P6, COPZ1, TFPI, CCNG1, RDH11, EIF4E, DUSP6, XRN2, YWHAE, PRRC1, AZIN1,
ERAP1, ARL6IP5, RPL31, NONO, SLC25A5, ACTG1, MACROH2A1, MED13L, CSTF1, ARHGEF3, MCM3, NUP205, EIF3C, CAP1, SEC24C, PSMD12, CTR9, QARS, APEX1, ABCB7, SPARC, PHAX, ANKRD36C, EIF3L, ERAP2,
HINT1, TMBIM6, BTN3A2, RPL24, TMCO1, INTS13, TOP2A, CLIC1, RPL13A, RPL9, GINS1, H2BC8, SLC38A2, PRDX3, GLUL, PIGN, RPS4X, DUSP10, HIBCH, POLR3C, NREP, CLEC12A, BKGD, CGGBP1, PSME1,
ARHGEF6, DCPH1, PRIM1, TRO, PSMC2, EIF4B, IGHM, PAPSS1, ZNF28, ATL3, SMC2, RPL37A, CD69, ZKSCAN1, RACGAP1, EEF2, GM2A, TMEM71, STT3A, GBP4, ILK, CCT3, RPL14, UQCRC1, ALAS1,
NCAPG2, GALNT7, RPS15, LCP1, PSMD14, EIF3M, CENPF, RPL39, NCAPD2, ZNF302, HLA-DRB3, RPL8, DAP3, CPA3, EIF2B3, PTTG1, TARS1, TASOR, RARS1, STAG3L3, DDOST, VDAC1, IFI16, TPP2, RPE,
SDHA, UHRF1, MRPL49, ESD, COPB2, TUBB, SPOP, ABCF2, CSDE1, WASHC4, UMPS, SRP19, RPL7A, IQGAP1, HSPD1, TCTN3, CCT8, UBA7, ATG12, SLC35A4, OLA1, UBE2V1, SETDB1, ST13, DLGAP5,
RCAN3, BRIP1, ZNF268, TARDBP, RPL3P2, NCKAP1L, PSAP, IDH3A, KIDINS220, RBM3, TRAF3IP3, HMMR, RPL41, HNRNPK, SERINC3, VPS4B, PKM, LARP1, LPAR4, PNISR, ETNK1, EIF3I, RSRP1, TLR2, NDUFA2,
H1-2, CLINT1, SELL, INTS7, STIP1, NFE2, SRPRA, MTRNR2L12, CCNB1, NPM1, VAMP5, ERG, TKT, NUCKS1, RPS23, MNDA, H1-4, HADHA, GLRX, CORO1C, SDHC, COG4, RP2, CKAP5, AP2B1,
IPO7, MED28, PAICS, RPA2, MEF2C, CDCA7, IVNS1ABP, RMND5A, SNRNP200, PUM1, GDI2, STING1, RO60, DDHD1, COPA, CDK1, PSMB7, RBM22, RAB3D, CD164, GRPEL1
